Gene list: SPART
Organism: Homo sapiens
Source: Harmonizome dataset CM4AI KOLF21J CRISPRi Gene Perturbation Atlas
Set type: gene perturbation
Association: gene-gene perturbation associations by differential expression of gene A following perturbation of gene B
Measurement: gene expression by RNA-seq
spartin (NCBI Entrez Gene Database, 23111)

Increased expression (243):
ENTHD1 TRPV3 ABCG5 PTGER2 PTGER4 C1orf146 TDRD1 TDRD9 TMEM71 TMEM217 LCN10 HCRTR2 FAM86B2 KLRK1 CYP2E1 MAGEA4 GPR151 TOMM20L PEAR1 TMEM100 GJB5 C6orf58 ADH1A LCN15 UBA7
NEUROD1 TMEM215 MMP12 PPP1R3G TGM2 CLCNKA TMEM45B KCNH4 GRAPL CD86 IRX4 CLEC2A UMODL1 CRX OCSTAMP DLL4 TUBB8 DIO3 HMX2 FAM9C ERAP2 ANKRD30B SLC5A5 SLC46A3 FAM90A12
RTL5 PMIS2 MYOCOS ROPN1B ALX4 TBC1D3L LMNTD1 LOC124906892 UGT2B4 LTF CPLANE2 FNDC11 CIMIP2B LY6S CPNE8-AS1 LOC124906010 LOC122526780 CALHM4 CLEC20A ARMH2 UBE2L5 CFAP107 PRG4 MOV10L1 SLC35D3
RAB41 CD300E HBA2 GJA5 CFAP74 CSRP3 LRRD1 FGD2 ZNF492 PCDHA5 NXPE1 COX8C SHC4 VCX3A S100G CDKN2A CCR8 ZIC4 MSX2 C10orf67 AMBP OR52H1 CPA2 AMN AGAP2
EHF DMRT1 CDC20B SERPINB4 TMEM31 INSM1 RGS11 KRTAP5-11 AKR1B15 SLC38A3 LRRC43 ACOX2 UTS2R KLHL6 SNX31 GOLGA6A CAMK2A CCDC27 ENTPD3 KAZALD1 C2CD4D VWA3A TEKT5 COL17A1 LCN8
GET4 PIH1D2 TREH IL17REL EBF2 A3GALT2 ANKRD62 IL12A SFTA2 SMPD1 C22orf31 SLC17A3 TMIGD2 CT45A5 ACKR2 LRRC24 NUTM2D HLA-DQB2 NLRP14 SLC7A4 CHRM1 FOSB COL11A2 PCDHGB4 PCDHGB5
EFCC1 ORM2 GP1BA GP1BB RGS8 NGB OPTC ZP2 NACA2 ERVV-2 ZNF823 ZFP2 FSCN3 PTH2R SRP9 RASGRP1 TEAD2 TMEM205 TMEM214 LTBP2 CGAS RHBDL1 TMEM144 BEX3 NICOL1
RPL30 SLC10A7 XRCC5 WLS SV2C CEBPA SMCO2 JUNB SAP25 MAPK15 FTL PSMG3 SUMO1 LGI4 PDE12 RHBG IRAK4 USP24 AKAP11 AHNAK USP50 AK7 RITA1 CCNB2 P2RY2
ELP2 CEP85 RSPRY1 SEM1 MMP28 ADAM8 ALPL HMGB3 ATP5MG PSMD6 ZNF217 DACT3 MAPK8 TUBA1B KIF2A EPC1 HSP90AA1 SPIN3 BRI3 ERGIC3 ADGRA2 SIGLEC10 ATP5PB ZBTB41 PGK1
SAV1 MRI1 NFYA LTN1 ANKRD52 RIMS4 ZDHHC4 CEP57L1 MAD2L2 MLH3 RIOK3 CWC15 STRIP2 MEGF10 ARF4 ZNF780A TMEM230 COG8

Decreased expression (130):
- MARCHF10 (membrane associated ring-CH-type finger 10)
- SPNS2 (SPNS lysolipid transporter 2, sphingosine-1-phosphate)
- RGPD6 (RANBP2 like and GRIP domain containing 6)
- COPZ2 (coat protein complex I subunit zeta 2)
- ATP1A4 (ATPase Na+/K+ transporting subunit alpha 4)
- SETD3 (SET domain containing 3, actin N3(tau)-histidine methyltransferase)
- LCP2 (lymphocyte cytosolic protein 2)
- ABHD1 (abhydrolase domain containing 1)
- ZMYND15 (zinc finger MYND-type containing 15)
- MAGEB17 (MAGE family member B17)
- NGFR (nerve growth factor receptor)
- KCNK2 (potassium two pore domain channel subfamily K member 2)
- IRF2-DT (IRF2 divergent transcript)
- NEU4 (neuraminidase 4)
- TNC (tenascin C)
- CPHXL2 (cytoplasmic polyadenylated homeobox like 2)
- TMPRSS5 (transmembrane serine protease 5)
- NGEF (neuronal guanine nucleotide exchange factor)
- LENG9 (leukocyte receptor cluster member 9)
- ZAN (zonadhesin)
- SUMO4 (small ubiquitin like modifier 4)
- BBS5 (Bardet-Biedl syndrome 5)
- CLDN1 (claudin 1)
- FPR2 (formyl peptide receptor 2)
- ANGPT4 (angiopoietin 4)
- AKAP6 (A-kinase anchoring protein 6)
- SLC13A5 (solute carrier family 13 member 5)
- FAM209B (family with sequence similarity 209 member B)
- CTSO (cathepsin O)
- RIBC1 (RIB43A domain with coiled-coils 1)
- GABRR2 (gamma-aminobutyric acid type A receptor subunit rho2)
- LOXHD1 (lipoxygenase homology PLAT domains 1)
- TRAPPC8 (trafficking protein particle complex subunit 8)
- EBLN1 (endogenous Bornavirus like nucleoprotein 1)
- FCHSD1 (FCH and double SH3 domains 1)
- PROK2 (prokineticin 2)
- HSD11B1 (hydroxysteroid 11-beta dehydrogenase 1)
- IGFBP5 (insulin like growth factor binding protein 5)
- ISG20 (interferon stimulated exonuclease gene 20)
- TGFBI (transforming growth factor beta induced)
- PNPT1 (polyribonucleotide nucleotidyltransferase 1)
- COQ8A (coenzyme Q8A)
- MEX3C (mex-3 RNA binding family member C)
- PDIA4 (protein disulfide isomerase family A member 4)
- SPSB3 (splA/ryanodine receptor domain and SOCS box containing 3)
- GPC4 (glypican 4)
- ARHGAP35 (Rho GTPase activating protein 35)
- GATAD2B (GATA zinc finger domain containing 2B)
- PRMT3 (protein arginine methyltransferase 3)
- SYN2 (synapsin II)
- SLC15A2 (solute carrier family 15 member 2)
- ARL9 (ARF like GTPase 9)
- RAP1GAP (RAP1 GTPase activating protein)
- ATP12A (ATPase H+/K+ transporting non-gastric alpha2 subunit)
- GOLGA6L9 (golgin A6 family like 9)
- LRRIQ1 (leucine rich repeats and IQ motif containing 1)
- METTL24 (methyltransferase like 24)
- CRHR2 (corticotropin releasing hormone receptor 2)
- ACE (angiotensin I converting enzyme)
- HEY2 (hes related family bHLH transcription factor with YRPW motif 2)
- SPMIP3 (sperm microtubule inner protein 3)
- IL6ST (interleukin 6 cytokine family signal transducer)
- SDR39U1 (short chain dehydrogenase/reductase family 39U member 1)
- SPART (spartin)
- FBXO33 (F-box protein 33)
- GPR157 (G protein-coupled receptor 157)
- DMWD (DM1 locus, WD repeat containing)
- KANSL1L (KAT8 regulatory NSL complex subunit 1 like)
- PBLD (phenazine biosynthesis like protein domain containing)
- ADCYAP1R1 (ADCYAP receptor type I)
- SLCO4C1 (solute carrier organic anion transporter family member 4C1)
- ADAM32 (ADAM metallopeptidase domain 32)
- LIMS1 (LIM zinc finger domain containing 1)
- INVS (inversin)
- TGFB3 (transforming growth factor beta 3)
- ABCD1 (ATP binding cassette subfamily D member 1)
- ABI3BP (ABI family member 3 binding protein)
- STYK1 (STY kinase 1)
- ESRRB (estrogen related receptor beta)
- SLC24A3 (solute carrier family 24 member 3)
- QDPR (quinoid dihydropteridine reductase)
- ALG8 (ALG8 alpha-1,3-glucosyltransferase)
- PLPPR2 (phospholipid phosphatase related 2)
- ZBTB45 (zinc finger and BTB domain containing 45)
- PHTF1 (putative homeodomain transcription factor 1)
- BCL11A (BCL11 transcription factor A)
- BBS12 (Bardet-Biedl syndrome 12)
- UBE3C (ubiquitin protein ligase E3C)
- PHEX (phosphate regulating endopeptidase X-linked)
- TEAD1 (TEA domain transcription factor 1)
- NUP62CL (nucleoporin 62 C-terminal like)
- YAP1 (Yes1 associated transcriptional regulator)
- SLC5A4 (solute carrier family 5 member 4)
- KCNG3 (potassium voltage-gated channel modifier subfamily G member 3)
- NFKBIZ (NFKB inhibitor zeta)
- ADGRA3 (adhesion G protein-coupled receptor A3)
- LMO4 (LIM domain only 4)
- STAU2 (staufen double-stranded RNA binding protein 2)
- SPATA20 (spermatogenesis associated 20)
- TSHZ3 (teashirt zinc finger homeobox 3)
- CXCL12 (C-X-C motif chemokine ligand 12)
- LIFR (LIF receptor subunit alpha)
- TMEM65 (transmembrane protein 65)
- ATP11C (ATPase phospholipid transporting 11C (ATP11C blood group))
- NFX1 (nuclear transcription factor, X-box binding 1)
- TRIML2 (tripartite motif family like 2)
- E2F1 (E2F transcription factor 1)
- IQANK1 (IQ motif and ankyrin repeat containing 1)
- CLIP1 (CAP-Gly domain containing linker protein 1)
- SHPRH (SNF2 histone linker PHD RING helicase)
- CACNG4 (calcium voltage-gated channel auxiliary subunit gamma 4)
- UNC80 (unc-80 subunit of NALCN channel complex)
- DMAC1 (distal membrane arm assembly component 1)
- KLHL4 (kelch like family member 4)
- XG (Xg glycoprotein (Xg blood group))
- VASH1 (vasohibin 1)
- CENATAC (centrosomal AT-AC splicing factor)
- CEP68 (centrosomal protein 68)
- SPATA6L (spermatogenesis associated 6 like)
- TEAD3 (TEA domain transcription factor 3)
- CTSB (cathepsin B)
- ZNF574 (zinc finger protein 574)
- HECA (HECA ribonucleoprotein granule regulator)
- DSC3 (desmocollin 3)
- LHFPL3 (LHFPL tetraspan subfamily member 3)
- MBP (myelin basic protein)
- PHLPP1 (PH domain and leucine rich repeat protein phosphatase 1)
- CDH24 (cadherin 24)
- RBM41 (RNA binding motif protein 41)
- ANO7 (anoctamin 7)
